# Fusidic acid_AsPC-1

Organism: Homo sapiens
Source: Harmonizome dataset Tahoe Therapeutics Tahoe 100M Perturbation Atlas
Set type: drug perturbation
Association: gene-drug perturbation associations by differential expression of gene following drug perturbation
Measurement: gene expression by RNA-seq

Fusidic acid perturbation in AsPC-1 cell line (Tahoe Therapeutics)

Increased expression (100):
EFNA5, DSPP, EGFR, EZR, LAMA4, HSP90B1, NDRG1, CD44, TXNRD1, TXNIP, ERRFI1, HIVEP2, MBOAT2, PSD3, BAIAP2L1, FAM107B, AKAP12, HNRNPA2B1, APLP2, TRIO, ESYT2, SMAD3, ENO1, MBNL1, TPM3,
RAPGEF2, SGMS2, ABTB3, HMGA2, HSPA8, SRRM2, UBA6, PKM, MYH9, CHST11, SEMA3C, ATP2B4, CAPRIN2, MAP4K4, GDA, SPTBN1, ASAP1, ITGA6, KTN1, PAG1, AGPAT4, FMNL2, PPFIBP1, PALM2AKAP2, ASAP2,
BMP6, ASPH, MYOF, ITPR3, FNDC3B, HSP90AB1, EIF4G2, HNRNPH1, EXT1, PPP1R15A, CTNNB1, PIP4K2A, SAMD4A, UACA, ABLIM1, NAP1L1, RPL41, PABPC1, SON, PRAG1, TGM2, SLC5A3, TLN1, CALR, SLC38A2,
NPM1, SDC4, AHR, LAMC1, SPTAN1, KIAA0040, TNIK, OPTN, GBE1, FAM13A, ANXA1, SEC31A, PTPN12, ABL2, ATP2B1, TTC3, MRPS6, TPR, RALGPS2, CANX, TES, SRGAP1, ANO6, NRIP1, LRRFIP1

Decreased expression (100):
CD55 TMSB10 GPRC5A TPT1 RABGEF1 MUC17 GAPDH HMGA1 DHRS9 DDX60L PDLIM5 FTH1 MXD1 LAMB3 PARD3 GNAS RALY PRSS3 NUP98 EGR1 SP100 CD59 PLAUR ARPC1A FOXO3
TMBIM1 RAP1B TPM4 S100A10 FBXO11 FOSL1 B2M UBE2H POLR2A LY6E CLMP MCU RPL30 NT5C2 RCOR1 ARPC2 VCL FUT8 LMO7 FOXO1 GNB1 HLA-E INPP4B ACTG1 LMTK2
NPC1 TAOK3 SLC35F3 ARL6IP1 KLK10 PTMA COG5 ABTB2 TAX1BP1 HERC4 UBC FTL ZNFX1 ABHD3 GULP1 RPS25 SAV1 NCOA3 RASAL2 RHOA USP34 BIRC6 RHEB CRK RPLP0
RPS24 SMNDC1 PGK1 ARF4 RAB1A PPFIA1 PLAT RPS23 S100A6 OAS3 RAB7A UBE2R2 NFE2L2 NPSR1 ARFGAP3 PARD6B SEM1 FSCN1 CHCHD2 TMEM165 S100A4 PIK3C2A OXSR1 HELZ2 ARIH1
